Organism: Homo sapiens
Source: Harmonizome dataset NIBR DRUG-seq U2OS MoA Box Gene Expression Profiles
Set type: drug perturbation
Association: gene-drug perturbation associations by differential expression of gene following drug perturbation
Measurement: gene expression by RNA-seq

Increased expression (108):
CCND2, MXD4, KRT17, C19orf33, RPLP2, RPL35, RPLP1, ZNHIT1, NNMT, RPL34, RPS19, COX7C, RPL19, RPL13A, RPS5, FES, UQCR11, RPL18, RPS15A, RPS18, RHOG, COX6B1, SELENOM, SSR4, RPS10,
UBA52, CRYAB, RPS3, RPS9, RPL37, RPL28, RPS15, RPS28, C12orf57, FAU, CST3, RPL27A, TMSB10, RPS16, RPS11, VPS28, RPS17, UQCRQ, RPL15, HDAC5, IFITM3, ANXA2, RPL23, RPS12, MRPL13,
RPS13, RSL24D1, TIMP1, NDUFA11, TMEM258, MCM4, RPS7, RPL36, S100A6, MSRB2, COMTD1, RPL30, RNF181, NPC2, RPL27, TMEM256, BLOC1S1, RPS23, CD63, RPS4X, PHPT1, MVP, PFDN5, HRNR, RBP1,
SERF2, IFI27L2, COX5B, METRN, RPL3, GABARAP, S100A2, ARHGEF39, UXT, RPS27A, RPS27, SLC2A14, TMEM219, ATP5IF1, RPS29, MAGED1, RPL10A, SUN3, RPL31, KRTAP2-3, RABAC1, ROMO1, RPS21, SH3BGRL3, RPL41,
RPS24, ARPC1B, GUK1, S100A11, ELOB, RPS8, IL18, TP53I3

Decreased expression (66):
- TK1 (thymidine kinase 1)
- CENPM (centromere protein M)
- MCM3 (minichromosome maintenance complex component 3)
- RRM2 (ribonucleotide reductase regulatory subunit M2)
- DHRS2 (dehydrogenase/reductase 2)
- TROAP (trophinin associated protein)
- ILF3 (interleukin enhancer binding factor 3)
- TUBB4B (tubulin beta 4B class IVb)
- ELAVL1 (ELAV like RNA binding protein 1)
- UBE2C (ubiquitin conjugating enzyme E2 C)
- BIRC5 (baculoviral IAP repeat containing 5)
- GINS4 (GINS complex subunit 4)
- GINS2 (GINS complex subunit 2)
- CKAP2L (cytoskeleton associated protein 2L)
- CDCA3 (cell division cycle associated 3)
- DNAJC5 (DnaJ heat shock protein family (Hsp40) member C5)
- MTHFD1 (methylenetetrahydrofolate dehydrogenase, cyclohydrolase and formyltetrahydrofolate synthetase 1)
- CDC20 (cell division cycle 20)
- PRPF19 (pre-mRNA processing factor 19)
- ADI1 (acireductone dioxygenase 1)
- TRIM28 (tripartite motif containing 28)
- CDKN3 (cyclin dependent kinase inhibitor 3)
- CENPF (centromere protein F)
- HNRNPAB (heterogeneous nuclear ribonucleoprotein A/B)
- MCM7 (minichromosome maintenance complex component 7)
- KIF2C (kinesin family member 2C)
- IER5 (immediate early response 5)
- EIF2B3 (eukaryotic translation initiation factor 2B subunit gamma)
- MEPCE (methylphosphate capping enzyme)
- PHGDH (phosphoglycerate dehydrogenase)
- CDC42EP4 (CDC42 effector protein 4)
- DVL2 (dishevelled segment polarity protein 2)
- COTL1 (coactosin like F-actin binding protein 1)
- HNRNPA0 (heterogeneous nuclear ribonucleoprotein A0)
- TUBA3C (tubulin alpha 3c)
- PSMD8 (proteasome 26S subunit, non-ATPase 8)
- PTMA (prothymosin alpha)
- LONP1 (lon peptidase 1, mitochondrial)
- ATRIP (ATR interacting protein)
- NOL12 (nucleolar protein 12)
- EIF3C (eukaryotic translation initiation factor 3 subunit C)
- FKBP4 (FKBP prolyl isomerase 4)
- MRGBP (MRG domain binding protein)
- ENO1 (enolase 1)
- RNPS1 (RNA binding protein with serine rich domain 1)
- HNRNPA2B1 (heterogeneous nuclear ribonucleoprotein A2/B1)
- ADRM1 (ADRM1 26S proteasome ubiquitin receptor)
- BMS1 (BMS1 ribosome biogenesis factor)
- UPP1 (uridine phosphorylase 1)
- RRP12 (ribosomal RNA processing 12 homolog)
- MELK (maternal embryonic leucine zipper kinase)
- ELAC2 (elaC ribonuclease Z 2)
- DNMT1 (DNA methyltransferase 1)
- TYMS (thymidylate synthetase)
- PSMF1 (proteasome inhibitor subunit 1)
- TFDP1 (transcription factor Dp-1)
- FUS (FUS DNA/RNA binding protein)
- DTYMK (deoxythymidylate kinase)
- MYBL2 (MYB proto-oncogene like 2)
- USP39 (ubiquitin specific peptidase 39)
- PLEKHG4 (pleckstrin homology and RhoGEF domain containing G4)
- ZNF106 (zinc finger protein 106)
- EIF3B (eukaryotic translation initiation factor 3 subunit B)
- BRCA1 (BRCA1 DNA repair associated)
- SAC3D1 (SAC3 domain containing 1)
- RANGAP1 (Ran GTPase activating protein 1)

Gene set: CA-88-FC74_10uM
Dose=10uM, Pyrrolo[2,3-d]pyrimidine derivative 9, CDK4 Inhibitors targeting CDK4 (Novartis, 44818950)
Link: https://pubchem.ncbi.nlm.nih.gov/compound/44818950
